Set: Pentoxifylline_SW 900
Species: Homo sapiens
Database: Harmonizome dataset Tahoe Therapeutics Tahoe 100M Perturbation Atlas
Description: Pentoxifylline perturbation in SW 900 cell line (Tahoe Therapeutics)
Set type: drug perturbation
Association: gene-drug perturbation associations by differential expression of gene following drug perturbation
Measurement: gene expression by RNA-seq

Increased expression (100):
FTH1 EXT1 PTGS2 HMGA2 OSMR NRIP1 VCL ITGA1 ITGA2 HIF1A RUNX2 SMOX CDH11 GLIS3 DCBLD2 EFNA5 CAB39 SMAD3 MCTP2 NRP1 SEPTIN9 FAM20C ETV6 ABCA1 TMEM156
B4GALT5 DOCK5 FRY FNDC3B NPC1 MBD5 NPAS2 ADD3 MYH9 TFPI PRELID2 TAS2R14 NTN4 SIPA1L1 HS2ST1 GPCPD1 CYP1B1 EPN2 TBC1D22A HIPK2 NRG1 SOS1 FAF2 AGAP1 IL6ST
SSH1 AHR LRP5 ITGA3 PHC2 ZNRF1 TMEM165 TGFBR2 MAP3K9 WWTR1 MKI67 LOC112694756 ARID5B AOPEP GPC6 TNS3 ASPM NAV1 GALNT2 FMN1 PDLIM5 KSR1 TNRC18 FOXP1 PPARA
RBMS1 FHL2 ITGB5 LPCAT1 ZC3H12C EGFR SHB HOMER2 NHS ETNK1 LPP SLC44A1 UMAD1 PITPNC1 EPC2 BICC1 RAB31 PHF12 SYNJ2 ASAP1 PTPRE AAK1 LAMA4 BABAM2 LOX

Decreased expression (100):
GAPDH PTMA MT2A HSPA5 HSP90B1 FTL CXCL8 TMSB10 RBPJ LMNA VIM B2M NDRG1 PABPC1 NAMPT S100A6 P4HA1 HLA-B ERO1A RPL37A SQSTM1 RPS6 SPAG9 HILPDA FN1
ENO1 TPT1 DDIT4 FOSB FOS LOC102724023 HSP90AB1 RACK1 ABL2 SFTPA2 S100A10 SLC2A3 RPLP1 RPS12 RPL35A IFI27 RPS8 PRRC2C NPM1 CALR TMSB4X EZR ZFP36L1 HSP90AA1 WDR45B
PGK1 RPS19 EMP1 IER3 TXNIP NOP58 NUCKS1 YWHAZ FAM13A RPL31 TPI1 NAP1L1 RPL26 HMGA1 RPL37 RPL12 RPS3 POTEF ATP1B1 EIF1 RPS27A DSTN RNF145 NUP58 LRRFIP1
STC2 MTDH RPS29 RPS27 RPL36 KMT2E RPL34 RABGEF1 RICTOR PDIA6 SUCO YBX3 RAB1A ACTG1 SCD SLC38A1 RPL19 UBA6 BHLHE40 GOLGA4 RTN4 QKI RPL11 RBM39 ENO2
